LJP006 HME1 3H-PD-0325901-0.37
Homo sapiens, Enrichr library LINCS L1000 Chem Pert

Set type: genes differentially expressed after treatment with a drug or compound
Resource: https://clue.io/

Up-regulated or higher (35):
COL1A1, ABCC4, THBS4, VTCN1, EPHA3, IL32, BHMT2, IGFBP5, NEAT1, DEPP1, CHPT1, HOXC6, GADD45B, DLK1, CCNF, PLAAT3, SULF1, MAOB, AGT, NEB, ABAT, NNMT, ARG2, GLUL, NFIL3,
TSC22D3, NFKBIA, NPR3, CDKN1B, ABHD4, PEG10, TMT1A, C3, TFF3, SYT1

Down-regulated or lower (63):
S100A8 DHRS9 SNAI2 FAS IL6 S100A7 GAS7 SLC16A3 HBB SRPX S100A9 OSBPL10 ELK3 SLPI KYNU ECM1 HNMT HMGA2 SOX11 MARCKS DUSP4 LPXN CHIC2 CSTA ABL1
EGR3 TM4SF1 AREG TLR4 SOX9 ARL4C PTGER4 FOSL1 LXN PLAT BASP1 PRNP STX1A SPRY2 HPGD SFRP1 DKK1 CCND1 PTGS2 EFHD2 MYC IL1B EGR2 HBEGF PHLDA1
CEACAM6 AMIGO2 MYO1B LIF NT5E PTPN12 ST3GAL5 MLPH TFPI2 SLC43A3 DUSP6 CXCL1 PHLDA2
